BRD-A35588707_-666_HEPG2_6.0_h_10.0_um
Homo sapiens, Harmonizome dataset LINCS L1000 CMAP Signatures of Differentially Expressed Genes for Small Molecules

Set type: small molecule perturbation
Association: gene-small molecule associations by differential expression of gene following small molecule perturbation
Measurement: gene expression by L1000 assay

Increased expression (83):
- CD93 (CD93 molecule)
- DDB2 (damage specific DNA binding protein 2)
- TWF2 (twinfilin actin binding protein 2)
- CSTA (cystatin A)
- C1orf54 (chromosome 1 open reading frame 54)
- BAG3 (BAG cochaperone 3)
- AZGP1 (alpha-2-glycoprotein 1, zinc-binding)
- SAP18 (Sin3A associated protein 18)
- KRT17 (keratin 17)
- SLC6A8 (solute carrier family 6 member 8)
- GADD45A (growth arrest and DNA damage inducible alpha)
- SNAI2 (snail family transcriptional repressor 2)
- PINK1 (PTEN induced kinase 1)
- BHLHE41 (basic helix-loop-helix family member e41)
- S100A2 (S100 calcium binding protein A2)
- C6orf62 (chromosome 6 open reading frame 62)
- 1060P11.3
- BLCAP (BLCAP apoptosis inducing factor)
- CCNG2 (cyclin G2)
- TRIM38 (tripartite motif containing 38)
- CCL5 (C-C motif chemokine ligand 5)
- CLGN (calmegin)
- SCNN1A (sodium channel epithelial 1 subunit alpha)
- TGM2 (transglutaminase 2)
- ZMAT3 (zinc finger matrin-type 3)
- ARL4C (ARF like GTPase 4C)
- ABHD4 (abhydrolase domain containing 4, N-acyl phospholipase B)
- C1orf116 (chromosome 1 open reading frame 116)
- CADM1 (cell adhesion molecule 1)
- EIF4G1 (eukaryotic translation initiation factor 4 gamma 1)
- CEACAM1 (CEA cell adhesion molecule 1)
- RETREG2 (reticulophagy regulator family member 2)
- CD24 (CD24 molecule)
- PPL (periplakin)
- CHI3L1 (chitinase 3 like 1)
- CXCL13 (C-X-C motif chemokine ligand 13)
- BTG2 (BTG anti-proliferation factor 2)
- ANPEP (alanyl aminopeptidase, membrane)
- BEX4 (brain expressed X-linked 4)
- COL4A2 (collagen type IV alpha 2 chain)
- PPP1R3C (protein phosphatase 1 regulatory subunit 3C)
- SESN1 (sestrin 1)
- SLC46A3 (solute carrier family 46 member 3)
- FN1 (fibronectin 1)
- MAFB (MAF bZIP transcription factor B)
- PTHLH (parathyroid hormone like hormone)
- PMAIP1 (phorbol-12-myristate-13-acetate-induced protein 1)
- SQOR (sulfide quinone oxidoreductase)
- EFNB2 (ephrin B2)
- MSMB (microseminoprotein beta)
- DNAJB2 (DnaJ heat shock protein family (Hsp40) member B2)
- NNMT (nicotinamide N-methyltransferase)
- AIF1 (allograft inflammatory factor 1)
- TDO2 (tryptophan 2,3-dioxygenase)
- DDIT4 (DNA damage inducible transcript 4)
- SLC30A1 (solute carrier family 30 member 1)
- PSAP (prosaposin)
- MICALL1 (MICAL like 1)
- NKX3-1 (NK3 homeobox 1)
- CTSZ (cathepsin Z)
- INHBB (inhibin subunit beta B)
- DUSP14 (dual specificity phosphatase 14)
- TRIM22 (tripartite motif containing 22)
- CAV1 (caveolin 1)
- SFN (stratifin)
- KRT14 (keratin 14)
- SLC2A5 (solute carrier family 2 member 5)
- TIGAR (TP53 induced glycolysis regulatory phosphatase)
- IGF1 (insulin like growth factor 1)
- COL1A1 (collagen type I alpha 1 chain)
- THBS1 (thrombospondin 1)
- MMP12 (matrix metallopeptidase 12)
- LBH (LBH regulator of Wnt signaling pathway)
- FDXR (ferredoxin reductase)
- DEFB1 (defensin beta 1)
- LRP10 (LDL receptor related protein 10)
- ENTPD1 (ectonucleoside triphosphate diphosphohydrolase 1)
- PLK2 (polo like kinase 2)
- FBP1 (fructose-bisphosphatase 1)
- BHLHE40 (basic helix-loop-helix family member e40)
- CD46 (CD46 molecule)
- PTGER4 (prostaglandin E receptor 4)
- KCNMA1 (potassium calcium-activated channel subfamily M alpha 1)

Decreased expression (74):
ADAM10 AFP AKR1B10 AURKA BMPR1A BUB1 CCNA2 CCNB2 CHL1 CLIC4 CRIP1 CXCL14 DCK DDX10 DDX21 DLC1 DLGAP5 DMD DYRK1A ELP1 F3 FOXJ3 GATM GGH GPC3
GRIA2 HNRNPD HNRNPDL HS2ST1 IGF2BP3 ITGA6 KLF6 LCN2 LIMS1 MAP3K5 MAP4K4 MAP7 MBNL1 MELK MUC16 MYC PAM PBK PLK1 PRC1 PRSS2 PSD3 PTCH1 PTPN12 PTPRD
PTPRZ1 QKI RHOBTB3 ROBO1 RUFY3 S100P SATB2 SIK1 SLC11A2 SLC2A3 SPINK1 SWAP70 TBC1D4 TCF12 TCF4 TFF3 TGFBR3 TNC TOP2A TSEN2 TXN UBE2C USP3 VCAM1
